K562 SIRTINOL 10NM 24H
Homo sapiens, Enrichr library Sciplex Drug Perturbation Signatures 2025

Set type: genes differentially expressed after treatment with a drug or compound
Resource: https://jaspar.elixir.no/

Up-regulated or higher (498):
AAK1, ABCC4, ABTB2, ACAD10, ACD, ACER3, ACTG1, ACTN1, ACTN4, ACTR3, ADAM10, ADGRB3, ADGRE2, ADGRE5, AFDN, AFG2A, AK2, AK4, ALS2, ANK1, ANK3, ANKIB1, ANKRD28, AP3D1, ARAP1,
ARFGEF2, ARHGAP1, ARHGAP21, ARHGAP25, ARHGEF11, ARHGEF2, ARID1B, ARTN, ASAP1, ASXL2, ATIC, ATM, ATP1A4, ATP5PB, ATP6V1E1, B3GALT6, B9D1, BBLN, BCAS3, BCL2L13, BICD1, BIRC6, BRIP1, BSG, BTBD2,
BUB1, BUB3, C2CD5, CAMKMT, CAP1, CBFB, CBX3, CD81, CDC42BPA, CDC73, CDR2, CENPF, CEP192, CEP290, CEP350, CERS6, CHD4, CHD9, CLASP2, CLCN3, CLSPN, CLSTN1, CLTC, CMIP, CNST,
COA1, COMMD1, COP1, COPE, COX4I1, COX8A, CREB1, CREBBP, CSDE1, CSNK1A1, CTNNA1, CTPS2, CTSB, CYB5B, CYSTM1, DCAF7, DCP2, DDX56, DDX6, DENND4C, DHRS3, DICER1, DIPK1A, DLGAP3, DNA2,
DNAJC11, DNAJC7, DNASE1, DOK7, DOT1L, DPF3, DROSHA, DSG2, DTL, EEF2, EEIG1, EIF2AK2, EIF2AK4, ELAPOR2, ELP4, EMC3, ENO1, EXO1, EXOC4, EXOC6, EZR, FAM117A, FAM168A, FAM193B, FARS2,
FASN, FAT1, FBXL20, FBXO11, FBXO34, FBXW8, FCHO2, FEZ2, FKBP5, FLNA, FLNB, FLNC, FNDC3B, FOXRED2, FUBP1, FXYD5, FYB1, FYN, GABPB2, GALNT11, GALNTL6, GAPDH, GATA1, GATAD2B, GIT2,
GLG1, GMEB1, GNAS, GNPDA1, GPCPD1, GRID1, GSPT1, GTF2E2, GTF2I, H1-2, HBA1, HBG1, HBG2, HDGF, HEATR5B, HEMGN, HERC1, HERC2, HIPK2, HMBOX1, HMGCS1, HMGN1, HNRNPF, HNRNPUL1, HS2ST1,
HS3ST3A1, HSP90AB1, HSPA4, HSPA8, HSPB1, HUWE1, IARS2, IFNAR2, IGF2BP3, IGF2R, ILKAP, INTS4, IQGAP2, ITCH, ITGB1, ITGB3BP, KANSL2, KATNA1, KATNBL1, KATNIP, KCMF1, KDELR1, KEAP1, KIAA0232, KIAA1958,
KIF13A, KIF18A, KIF2A, KIF4A, KIF5B, KLHL22, KMT2A, LARP4B, LDHA, LDLR, LEPROT, LIMA1, LIMK2, LIMS1, LIN52, LLGL2, LMAN1, LMBR1, LOC112694756, LRCH1, LRP12, LRRFIP2, LTBP1, LUZP1, MAN1A1,
MAP3K5, MAP4K4, MARCHF3, MARCHF6, MBNL2, MCCC1, MCM6, MDH2, MED13L, MED15, MINK1, MKNK1, MLH1, MORF4L1, MPHOSPH9, MRPL13, MRPS34, MTA3, MTDH, MTF2, MYO9B, N4BP2, NAPG, NCAPG2, NCOA2,
NCOA3, NCOA6, NDUFA1, NECTIN2, NEDD4L, NEK7, NEMF, NFATC3, NFYC, NGLY1, NIPBL, NMT2, NOP58, NOSTRIN, NPEPPS, NR1H2, NRAS, NRF1, NSD2, NUCB1, NUFIP2, NUMA1, NUMB, OLA1, OXSR1,
P4HB, PABPC1, PACSIN2, PARD3B, PCCB, PCDH9, PCMT1, PDE7A, PDE8A, PDPK1, PDPR, PDS5A, PEAK1, PFKFB4, PHB2, PHF20, PHF20L1, PHF21A, PHGDH, PHIP, PHKB, PI4KA, PIAS1, PIEZO1, PIGL,
PIP4K2A, PIP5K1B, PKM, PKMYT1, PKP4, PLA2G12A, PMEPA1, PNISR, PNKD, POLD2, POLR3B, POTEF, PPFIA1, PPM1G, PPME1, PPP1R9B, PPP2CB, PPP6C, PRIM2, PRMT7, PROSER3, PRPF4, PRR11, PRR14L, PSD3,
PSMC6, PSMD14, PSMD5, PTEN, PTGES3, PTPRJ, PUM1, QKI, RAB1A, RAB27A, RAB2A, RACK1, RAD18, RAD9A, RBBP6, RBL1, RBL2, RBM15, RBM28, RECQL, RHOBTB3, RHOC, RICTOR, RIOK3, RNASE3,
RNF138, RNF145, RNF213, RNPEP, ROBO2, ROCK1, ROCK2, RPL13A, RPL18, RPL19, RPL7, RPLP1, RPLP2, RPN1, RPN2, RPS18, RPS2, RPS21, RPS27, RPS8, RSF1, RSRC1, RSU1, RTN3, RYBP,
SACK1A, SAMD1, SAMD4A, SCAF11, SCD, SCMH1, SDHB, SELENOI, SEPTIN6, SERPINA2, SESN1, SET, SF3B2, SHTN1, SIK3, SIRAL2, SKA2, SKIC3, SLC25A12, SLC2A13, SLC38A10, SLC39A11, SLC4A1, SLC6A6, SMARCC1,
SMARCC2, SMC4, SMC6, SMYD4, SNRPB, SNX14, SOX5, SPATS2L, SPC24, SPPL3, SPTBN1, SQSTM1, SRBD1, SRPK1, SRRM2, SSBP3, SSR2, ST3GAL2, ST6GAL1, STAT3, STAU1, STIM1, STK24, STX18, SUPT3H,
SUSD1, TAF2, TARBP1, TBC1D15, TBCE, TCF12, TCF20, TCF3, TENT4B, TGFB1, TGFBR3, THADA, THOC1, THOC2, TM4SF19, TMEM131, TNIK, TNRC18, TNRC6A, TNRC6B, TOP2A, TPR, TPST2, TPT1, TRA2A,
TRIM44, TTC27, TTC28, TUBA1B, TXNDC11, TXNIP, U2SURP, UBA2, UBAP2, UBE2D3, UBE2E3, UBE2H, UBE2K, UBE3D, UBR2, UBR3, UBR4, UBR5, UBTF, UPF2, USO1, USP20, USP4, UVRAG, VARS1,
VCL, VDAC1, VDAC3, VKORC1L1, VMP1, VPS13A, VPS13B, VPS13D, VPS37A, VWA8, WDR73, XPO1, XPR1, XXYLT1, YDJC, YIF1B, ZBTB35, ZBTB41, ZC3H13, ZCCHC7, ZDHHC17, ZNF770, ZNF785

Down-regulated or lower (499):
SRMS, HAT1, IMMP1L, FOXK2, KDM3B, DDX10, EIF2B3, PDXDC1, RAP1B, ITFG1, PPM1E, USP14, MYO18A, UBE2R2, CSNK2A2, NFAT5, SEC24D, APTX, ODR4, AGPAT4, WAC, NOL10, SBNO2, IDI1, HSP90B1,
MGA, TMEM87A, CAPRIN1, RAD17, NFATC2, SART3, SEPTIN9, ENSA, LARP4, TONSL, PPM1H, FUS, RBM39, TMC6, SF3A3, PAIP2, SSH2, PTK2, IQCB1, LIMD1, UBE4B, MYSM1, CARS1, BCAT1, ATP5F1C,
AARS1, CDC14A, NUP160, ACSL4, NUP43, MRPL20, TFDP2, TASP1, INTS6L, CLOCK, TCOF1, GAB2, RHAG, MACF1, SERGEF, POFUT1, EMID1, ANGPT1, KTN1, SYNRG, RPL30, YES1, TOM1L1, CELF1, LSM8,
TXNDC12, GPC5, PRKAA1, HYOU1, RPL23A, CCT3, SLTM, KRT8, GMDS, UBE2J2, TIMP1, KIF2C, TET1, TBC1D22A, TFDP1, MYO1D, KCTD3, BRD3, MTPN, CBR4, RLF, RAB5A, PCCA, BPTF, CALN1,
HNRNPL, ZBTB38, PSMC2, GART, ST3GAL3, PKIB, TRIM24, PARD3, CCDC88C, SRSF4, TAF3, TYW1B, RAB11FIP1, FYCO1, TRAPPC10, ARID4B, PCSK6, SLA2, RANBP10, ILRUN, SELENOF, FAF1, CR1L, KHDRBS1, MED13,
DPM1, MCPH1, KAT6A, ZNF804A, GTF3C2, VRK1, GIPR, TAF1D, E2F3, GPHN, RUVBL2, INTS6, DIP2A, TJP1, DENND4A, VPS53, PAXBP1, DSCC1, ACAP2, CHD8, GALNT5, CACUL1, DPP9, PDE4DIP, PIAS2,
USP15, TNFRSF10A, EGLN1, WRN, SKI, NDRG1, ZC3H8, SH3D19, MTIF2, CABIN1, NUP214, MFSD8, ABCB8, SLC19A1, CNOT10, SEH1L, ACIN1, CDK6, CCDC91, GFPT1, G3BP1, MYO9A, NF2, NDUFS4, FAM13A,
MCM9, PSMD1, STON2, FTO, KMT2C, SNX1, MTHFD1L, SLC2A3, CLASP1, PARVB, TM9SF4, RHOH, ARL15, ANP32B, ISG20L2, GSR, DHRS7B, PFKL, FGF13, SETD2, ENOSF1, SMIM44, DMD, RAD51B, SREBF2,
RPS6KA5, NUBPL, ACACA, CMSS1, ARIH2, YARS1, EIF2S1, PRKCA, USP34, CDKAL1, KDM2A, LRBA, ITGA5, MICAL3, ZNF292, S100PBP, PPM1F, PLEKHA5, KLHDC10, RFX3, MLXIP, DCAF10, RFX7, KRIT1, OPHN1,
TUBGCP2, PROC, INO80, RPSA, LRRC61, NMU, FDPS, RUNX1, CYP20A1, NASP, ARID3A, RHOT1, FBXW11, NR6A1, NEBL, TAF1, DIAPH1, SUZ12, PPCDC, SEC24B, AVL9, GTF2H1, NCOR2, ORC4, KSR1,
RPL37, HSD17B11, MPG, GATAD2A, NKTR, MSI2, MCM7, SETD5, TAB2, ATP1B3, PPP2R2D, TVP23B, BRAF, HDAC8, ITSN1, SPC25, OCIAD1, PPP6R2, FKBP8, RRP1B, NIBAN1, FMNL3, NOL9, MTG2, STXBP1,
TFCP2, PLCD1, TAMM41, CREB3L2, PTCD3, FXR1, SBF2, NCALD, KANSL1, CDC123, NAA25, FOXJ3, CEP85L, CDC45, ADPGK, NDUFAF2, GFOD1, EIF2AK3, CRY1, LRRC8B, ASH1L, GALK2, DENND1A, CENPE, AP3S1,
ATXN7L1, DOCK8, NFX1, MEF2C, SLC38A1, NUP153, TTC21B, P4HA1, DNAJC1, FBXW7, CTNNBIP1, ABL1, JARID2, CDC27, NAT10, AKAP11, DSTYK, JMJD1C, MACC1, PI4KB, ZNF431, KDM5B, CRPPA, MMS22L, POLR1A,
CEMIP2, SFSWAP, ESYT2, SMG6, FBXO42, ZSCAN5A, REPS1, SH2B3, SMC5, GLCCI1, OSBP, RPS6KA3, GTF2F2, NR3C1, GAPVD1, SP3, DHX15, N4BP2L2, IMMP2L, UFD1, ANTXR2, UBE2L3, SESN2, ARHGAP11B, ECPAS,
CPEB4, GRB10, PRAME, SOX6, SNX3, STXBP5, RALGAPA1, SS18L1, CBFA2T2, TLK1, NCBP3, CIZ1, ARCN1, RABEPK, CS, EEF1D, EPC2, TMEM120B, RCL1, NQO2, VPS45, HNRNPU, RIPK1, DST, STK26,
MKLN1, ADAMTSL4, ZBTB11, SLC3A2, ATP2A2, MBD5, SSR1, TNPO2, TENM1, RNASEH1, TMEM181, ABL2, ST8SIA6, ATP6V0D1, GPN2, MYO3B, ETV1, CPED1, ATP5F1E, PITPNB, RAD54L2, CDC7, HNRNPD, ZNF655, TNFAIP8,
PLEKHM2, H4C3, FBXL18, MTX2, NAP1L1, SMARCAL1, CDK12, KCTD9, CHST11, PLEKHB2, CCNY, ATG7, EIF3H, MARK3, CERT1, SELENOO, IGF2BP2, ACO1, PPA2, TXNRD1, CCNI, MAST2, WBP1L, WDR36, CDYL,
BZW2, SPIRE1, DDX50, STXBP4, STIP1, PARN, SMG1, IREB2, COG5, RRAS2, PPIB, SFPQ, MBTD1, WNT5B, SOD2, SF3B3, ZMYND8, FAM114A1, CNKSR3, SEPTIN11, ARL8B, ASPH, AZIN1, MOB3B, SLC35D4,
COMT, NR2C2, SENP2, ATP2B1, SOAT2, SIRT1, PPIA, HSCB, RNF168, ACSS2, LONP1, MED4, MTMR14, ZNRF3, H4C8, NPRL3, ALDH1A2, TRMU, HNRNPC, GOLPH3L, ATAD2B, VCP, DIP2B, EXOSC7, SLC25A17,
ATF7IP2, PDIA5, CMPK1, EYA3, CKAP5, CPEB3, COASY, HSPA5, ETV6, MSN, FHIT, ADAMTS3, CUX1, MRE11, LARS1, EIF5B, RELN, POGZ, BCORL1, MAN1A2, SLC20A2, TRAK1, ANKRD11, NNT
